# GSE210580_4_v_7_rag2_mouse

Organism: Mus musculus (genes given as human orthologs)
Source: Harmonizome dataset RummaGEO Gene Perturbation Signatures
Set type: gene perturbation
Association: gene-gene perturbation associations by differential expression of genes across RNA-seq samples from NCBI GEO
Measurement: gene expression by RNA-seq

astrocyte control pair cerebral cortex rag2 sex male vs oligodendrocyte ko pair cerebral cortex rag2 / sex (RummaGEO, )

Increased expression (1130):
ABCA2, ABCG1, ABL1, ABLIM2, ACOT7, ACTR3, ADAM22, ADAMTS18, ADAMTS4, ADAMTSL1, ADAP1, ADAR, ADARB2, ADCY1, ADCY5, ADD2, ADO, AEBP2, AFF2, AFTPH, AGAP1, AGAP2, AGFG1, AGPAT4, AGTPBP1,
AKAP12, AKAP6, AKTIP, ANK3, ANKIB1, ANKRD12, ANKRD13A, ANKRD28, ANKRD40, ANKRD44, ANKRD63, ANKS1B, ANLN, ANP32B, ANXA3, AP1S1, AP3B2, AP3S2, APBA1, APBB2, APC, APLP1, APOBEC3H, APOD, APP,
APPBP2, APPL1, ARF3, ARFGEF3, ARHGAP20, ARHGAP23, ARHGAP32, ARHGAP33, ARHGAP39, ARHGAP44, ARHGAP45, ARHGEF10, ARHGEF28, ARHGEF3, ARID5B, ARPC1A, ARPP19, ARPP21, ASAH2, ASAP1, ASIC1, ASNS, ASPA, ASXL3, ATCAY,
ATP11A, ATP1A1, ATP1A3, ATP1B3, ATP2B1, ATP2B4, ATP8A1, ATP8A2, ATP9A, ATRN, ATRNL1, B2M, B3GAT1, B4GALNT1, B4GALNT4, BACE1, BAIAP2, BASP1, BBS9, BCAR1, BCAS1, BCHE, BEGAIN, BEND6, BFSP2,
BHLHA15, BIN1, BIN3, BMERB1, BNIP3L, BRINP1, BRMS1, BRSK1, BSN, BTBD3, BTBD8, BZW1, C11orf87, C1QA, C1QC, C1QL3, C1QTNF4, C21orf91, C5orf24, C8orf34, CABYR, CACNA1A, CACNA1B, CACNA1C, CACNA1E,
CACNA2D1, CACNA2D3, CACNA2D4, CACNB3, CACNB4, CACNG2, CACNG4, CACNG7, CADPS, CALB1, CALB2, CALCRL, CALM2, CAMK2A, CAMK2B, CAMK2N1, CAMK4, CAMKK2, CAMKV, CAMTA1, CAPN3, CASS4, CASTOR2, CCDC92B, CCN3,
CCNI, CCP110, CD34, CD3D, CD52, CDC37, CDC37L1, CDC42EP2, CDK14, CDK19, CDK5R2, CDKL2, CDKL5, CDR2, CELF3, CELF4, CELSR3, CEMIP, CENPB, CEP170, CEP85, CERK, CERS2, CERS6, CFL2,
CHD5, CHGA, CHGB, CHN2, CHRM3, CILK1, CIT, CLDN11, CLIC4, CLVS1, CMIP, CNIH3, CNKSR2, CNOT6L, CNP, CNTN2, CNTN3, CNTN5, CNTNAP5, COBL, COL6A2, COMT, COX6A1, COX7A2L, COX8A,
CPEB2, CPLX1, CPLX2, CPNE6, CPOX, CREG2, CRHR1, CRYAB, CSDE1, CSMD1, CSMD2, CSMD3, CSRNP3, CTTNBP2, CTTNBP2NL, CTXN1, CUX2, CX3CR1, CXADR, CYFIP2, CYLD, DACT3, DBNDD2, DDC, DDN,
DENND11, DENND5A, DENND5B, DESI1, DGKH, DGKI, DGKZ, DIP2A, DISP2, DIXDC1, DLG1, DLGAP2, DLGAP3, DLGAP4, DLL1, DNAJB2, DNAJC6, DNASE2, DNM1, DNM3, DOCK10, DOCK9, DOK6, DPP10, DPP6,
DPY19L1, DPYSL2, DPYSL5, DST, DUSP10, DUSP19, DUSP26, DUSP3, DUSP7, DYNC1I2, DYNC1LI2, DYNLL2, EDIL3, EEF1A1, EEF1A2, EEF1B2, EEF2, EFNB3, EGR3, EHD3, EI24, EID1, EIF2AK3, ELAVL3, ELFN2,
ELK4, ELL2, ELMO1, ELMOD1, EML1, ENC1, ENO2, ENPP2, ENPP4, ENPP6, ENSA, ENTPD1, ENTREP2, EPB41L1, EPB41L3, EPB41L4B, EPHX4, EPN2, ERBB4, ERBIN, ERC2, ERMN, ETV1, EVI2A, EVL,
EXOC5, EXOC6B, EYA2, FA2H, FAIM2, FAM131B, FAM163B, FAM222A, FAM53C, FAM78B, FAM81A, FBXL16, FBXL19, FBXO32, FBXO41, FBXO7, FBXW7, FCRL2, FGD3, FIS1, FKBP1A, FMN1, FOXN3, FOXP1, FOXP4,
FRMD7, FRMPD4, FRYL, FSCN1, FSD1L, FSTL5, FTH1, GAB2, GABRA1, GABRA3, GABRA5, GABRB2, GABRB3, GABRG2, GAD2, GALNT12, GAMT, GAP43, GARRE1, GAS7, GATM, GDAP1, GDPD3, GFOD1, GID4,
GJB1, GJC3, GLCCI1, GLS, GLTP, GMFB, GNAI1, GNG11, GNG3, GNG7, GOLGA7, GPR155, GPR176, GPR26, GPR27, GPR37, GRB14, GRIA3, GRIA4, GRIK3, GRIN1, GRIN2A, GRIN2B, GRIN2D, GRIP2,
GRK2, GRM5, H6PD, HAPLN4, HCN1, HCN2, HDGFL3, HECTD4, HECW1, HECW2, HEXB, HHIP, HID1, HIPK2, HIPK4, HIRA, HIVEP2, HNRNPAB, HPCAL4, HSP90AA1, HSP90AB1, HSPA12A, HSPH1, IDS, IGFBP6,
IGFN1, IGSF9B, IKZF1, IL1RAP, IL33, INA, INKA2, INPP4A, IPCEF1, IPO13, IQSEC3, IRF4, ITGAM, ITPR1, JCAD, JOSD2, JPH1, JPH3, JPH4, KATNAL1, KCNA1, KCNA6, KCNAB1, KCNAB2, KCNB1,
KCNH1, KCNH2, KCNH3, KCNH5, KCNH7, KCNJ3, KCNJ9, KCNK9, KCNMA1, KCNQ2, KCNQ3, KCNQ5, KCNT2, KCTD13, KCTD4, KDM7A, KHDRBS1, KHSRP, KIAA1549L, KIF13B, KIF1A, KIF1B, KIF1C-AS1, KIF21A, KIF5A,
KIF5B, KIF5C, KIFC2, KLC1, KLC2, KLF13, KLHL2, KLHL29, KLHL4, KRAS, KRT12, KSR2, L1CAM, LAG3, LDB3, LHFPL3, LIMK1, LINGO1, LMBRD2, LMO7, LMTK1, LONRF2, LPAR1, LPGAT1, LRFN5,
LRP1B, LRRC7, LRRC8B, LRRFIP1, LRRFIP2, LRRN1, LRRTM3, LRRTM4, LYPD1, LZTS1, MACIR, MADD, MAFB, MAG, MAGEB16, MAN1A1, MAP1A, MAP1B, MAP2K7, MAP3K10, MAP4, MAP6, MAP6D1, MAP7, MAPK8IP1,
MAPK8IP2, MAPK9, MAPT, MARCHF1, MARCHF5, MARCHF8, MARCKS, MARCKSL1, MAST2, MAST3, MBNL1, MBNL2, MCF2L, MDM2, MEF2A, MEF2C, MEGF9, MFSD6, MICAL3, MICALL1, MIGA1, MINAR1, MINAR2, MISP3, MLIP,
MMD, MMP16, MOBP, MOG, MPG, MPP2, MRTFA, MSL1, MTMR6, MTURN, MUC3A, MYADM, MYCBP2, MYO5A, MYO5B, MYO9A, MYRF, MYT1L, NAA38, NAA50, NAALAD2, NAB1, NACAD, NALCN, NALF1,
NAP1L1, NAP1L5, NAV1, NAV3, NBAS, NBEA, NCALD, NCAM2, NCDN, NCOA3, NCS1, NDRG1, NEFL, NEFM, NEK7, NELL2, NENF, NETO1, NEURL1B, NEUROD2, NEXMIF, NFASC, NHSL2, NINJ2, NLGN2,
NLK, NMNAT2, NOL4L, NPAS4, NPM1, NPTX1, NPTXR, NPY2R, NRAS, NRBP2, NRDC, NRG3, NRGN, NRSN1, NRSN2, NRXN3, NSD2, NTRK3, NUAK1, NUCKS1, NUCLEOLIN, NUDT14, NUDT4, NWD2, NXPH1,
NXPH3, NYAP2, OCIAD2, OLFM1, OLFML3, OLIG1, OPALIN, OPCML, OSBPL8, OTUD7B, OXSR1, P2RY12, PA2G4, PACS2, PACSIN2, PAK1, PAK3, PAK5, PALM2AKAP2, PANX1, PANX2, PARM1, PCDH15, PCLO, PCNP,
PCP4, PCSK1N, PCSK2, PCYT1B, PDE1A, PDE1B, PDE1C, PDE2A, PDE8A, PDGFA, PDLIM2, PEX5L, PFDN2, PGM2L1, PHF10, PHF24, PHLDB1, PI15, PIAS4, PIK3C2B, PIK3CB, PIK3CD, PINK1, PIP4K2A, PIP5K1C,
PITPNM3, PKIB, PKP4, PLA2G4E, PLCL1, PLD3, PLEKHA1, PLEKHA2, PLEKHA5, PLEKHB1, PLEKHH1, PLEKHM2, PLLP, PLP1, PLPP2, PLPPR5, PLS1, PLXNA4, PLXNB3, PNMA8B, PNMA8C, POC1A, POGK, POU2F2, POU3F1,
PPFIA2, PPFIA3, PPM1L, PPP1R12B, PPP1R14A, PPP1R16B, PPP1R9B, PPP2CA, PPP2R2A, PPP2R2C, PPP3CB, PPP3R1, PRICKLE1, PRICKLE2, PRKACB, PRKAR1B, PRKCA, PRKCB, PRKCE, PRKCG, PRKCQ, PRKCZ, PROX1, PRPS2, PRR14L,
PRR18, PRRG1, PRRG3, PRRT1, PRSS48, PRTG, PRUNE2, PSD3, PSIP1, PTBP3, PTGDS, PTK2B, PTMA, PTP4A1, PTP4A2, PTPDC1, PTPN11, PTPRD, PTPRE, PTPRJ, PTPRK, PTPRN, PURB, QDPR, QTMAN,
R3HDM1, R3HDM4, RAB11FIP2, RAB15, RAB3C, RAB5B, RAB6A, RAB6B, RAC1, RACK1, RAD51AP2, RALYL, RANGAP1, RAP1A, RAP1GDS1, RAP2A, RAPGEF2, RAPGEF4, RAPGEF5, RAPH1, RASAL1, RASAL2, RASGEF1A, RASGEF1B, RASGRF1,
RASGRF2, RASGRP3, RASL10B, RASSF2, RASSF4, RASSF8, RBFOX2, RBFOX3, RC3H1, RCAN2, REEP1, RELCH, REPS2, RESP18, RETREG1, RFFL, RFX1, RGS10, RGS17, RGS4, RHOG, RHOU, RHOV, RIMBP2, RIMS1,
RIMS2, RIT2, RNASEL, RNF112, RNF13, RNF130, RNF141, RNF144B, RNF157, RNF19B, RNF208, RNF212, RNF220, RNF227, RNF44, RNF7, RPH3A, RPL10, RPL11, RPL13, RPL13A, RPL14, RPL17, RPL18, RPL18A,
RPL19, RPL21, RPL22, RPL23, RPL23A, RPL24, RPL26, RPL27A, RPL28, RPL29, RPL30, RPL31, RPL32, RPL35A, RPL36, RPL36A, RPL37A, RPL38, RPL39, RPL4, RPL41, RPL8, RPL9, RPLP0, RPLP1,
RPLP2, RPS10, RPS11, RPS14, RPS15, RPS15A, RPS16, RPS17, RPS18, RPS20, RPS21, RPS23, RPS24, RPS25, RPS26, RPS27A, RPS28, RPS29, RPS3, RPS3A, RPS4X, RPS5, RPS6, RPS8, RPS9,
RPSA, RTKN, RTL6, RTN1, RTN4, RTN4RL1, RTN4RL2, RUNX1, RUNX1T1, RYR2, SAMD12, SAMD4A, SATB1, SATB2, SBF1, SCN1A, SCN1B, SCN2A, SCN2B, SCN3A, SCN8A, SCRN1, SEC11C, SEC14L5, SECISBP2L,
SELENOW, SEMA3D, SEMA5A, SEMA6A, SEPTIN3, SEPTIN4, SEPTIN7, SEPTIN8, SERINC5, SERTM1, SET, SEZ6, SEZ6L, SGK1, SGSM1, SH3BGRL3, SH3BP2, SH3BP5, SH3D19, SH3GL2, SH3KBP1, SH3PXD2A, SHANK1, SHANK2, SHANK3,
SHISA7, SHTN1, SIAH3, SIDT1, SIPA1L1, SIRT2, SKI, SKIL, SLC12A2, SLC12A5, SLC12A6, SLC16A7, SLC17A7, SLC1A1, SLC24A2, SLC35E3, SLC38A2, SLC44A1, SLC45A1, SLC4A10, SLC60A1, SLC6A17, SLC6A6, SLC6A9, SLC7A14,
SLC7A8, SLC8A1, SLC8A2, SLCO3A1, SLIT2, SLIT3, SLITRK1, SLITRK4, SLPI, SMAP2, SMCO3, SMIM13, SNAP91, SNRPN, SNTG1, SNX30, SNX6, SOBP, SORBS2, SORCS3, SORT1, SOWAHA, SOX10, SPART, SPATA13,
SPATA31F3, SPATS2L, SPOCK1, SPOCK2, SPOCK3, SPOP, SPRN, SPSB1, SPTBN1, SPTBN2, SRCIN1, SRRM4, SSH2, SST, ST18, ST3GAL1, ST6GAL2, ST6GALNAC3, ST8SIA3, STAC2, STARD9, STMN1, STMN2, STMN3, STMN4,
STRN, STUM, STX1B, STX3, STXBP1, STXBP5L, SULF2, SUSD4, SV2A, SVIP, SYNJ1, SYNJ2, SYNM, SYNPO, SYP, SYPL1, SYT11, SYT13, SYT16, SYT6, SYT7, SYTL2, TACC2, TAF13, TAFA1,
TANC1, TANC2, TAOK2, TBC1D9, TBC1D9B, TCF20, TCP11L1, TENM1, TENM2, TENT5A, TENT5C, TET3, TFDP2, TGFB3, TGFBI, TGFBR1, THRA, TIMP2, TLN2, TLR7, TLR9, TM6SF1, TMA7, TMCC3, TMEFF1,
TMEFF2, TMEM108, TMEM119, TMEM125, TMEM132B, TMEM151A, TMEM151B, TMEM158, TMEM178B, TMEM191C, TMEM200B, TMEM255A, TMEM278, TMEM59L, TMOD1, TMSB4X, TMTC1, TNFAIP6, TNNI1, TNR, TP53I11, TP53INP2, TPD52, TPPP, TPRN,
TPST1, TRAK2, TRANK1, TRHDE, TRIM2, TRIM28, TRIO, TRNP1, TRPT1, TRPV2, TSHZ2, TSPAN13, TSPAN2, TSPOAP1, TTBK2, TTC7B, TTC9, TTLL10, TTLL7, TTYH2, TUB, TUBB4A, TULP4, TYRO3, TYROBP,
UBE2E3, UBE3A, UBQLN1, UBQLN4, UCP2, UGCG, UGT8, UHMK1, ULK2, UNC13A, UNC13C, UNC5A, UNC5B, UNC5C, UNC5D, UNC79, UNC80, USP30, USP46, USP48, VEPH1, VGF, VIPR1, VLDLR, VWA5B2,
VXN, WIPF1, WNK1, WSCD2, XKR4, YBX3, YPEL2, YPEL3, YWHAG, YWHAH, YWHAQ, YWHAZ, ZBTB7A, ZDHHC2, ZDHHC20, ZEB2, ZFHX4, ZFP91, ZFPM1, ZFR, ZMAT2, ZMIZ2, ZNF365, ZNF488, ZNF536,
ZNF575, ZNF609, ZNF664, ZNF804A, ZZZ3

Decreased expression (955):
FAM184A, DLD, SDC2, ACSS2, DPY19L3, TFCP2L1, BAMBI, FGFR1, MAML2, SFT2D2, RASL11A, PRDM5, TBCC, BMPER, EZR, GCNT4, B3GLCT, MRPL16, NECTIN3, SLC13A3, VSTM4, ECHDC3, ARHGEF4, S1PR1, ME1,
LOXL3, GLUL, AGPAT5, GRAMD2B, DHCR24, DAB1, FZD2, KIRREL1, MYO3B, NR1D1, PRXL2A, PRDX1, EFEMP1, SMYD1, SDHD, GFAP, PRDX5, CNN3, ZFP36L2, PMM1, UBR7, SLC1A3, LDOC1, COL4A4, PPP3R2,
MYORG, FOXO1, SLC2A4, RCN2, CES5A, AKT2, ASPG, TEKT4, RAMP1, ETNPPL, CSPG5, PPARA, C12orf56, CROT, SLC44A2, FAM107A, AOX1, ABHD6, H2AC19, ASB8, CHRDL1, BCAR3, ARHGEF39, NHERF1, RFX4,
SALL2, ZFP36L1, NNAT, PRDM16, COLQ, GRM3, MMD2, MIP, PM20D1, ITGA6, C6orf47, APOC1, SLC7A10, FREM2, NYNRIN, ARHGEF12, SCTR, LAMC1, ZNRF3, ARHGEF40, RHO, RNF125, SYBU, PPP1R3G, MYL9,
KCNJ16, NOXRED1, DIO2, CTXND1, SPAG1, PRNP, NDUFC2, GFRA1, PRODH, ITIH4, ADAMTS9, SPARCL1, PALS2, PDGFRB, SDF2, TAP1, RNASE13, RFTN2, PDHA1, H3C13, EPS8, KXD1, DHCR7, HAPLN1, SMARCD2,
DDHD1, BTD, TEAD3, POU3F3, SPC25, TMX2, PITPNC1, MCC, SLC14A1, ABCA1, SIK1, B3GALT1, KCTD21, OTX1, ABAT, SOX21, TTYH3, SYPL2, MARCHF6, DHRS11, SLC2A10, KCNJ10, DMTF1, NSDHL, NR4A1,
NTMT2, ATP1B2, CLDN10, MINDY2, DRC9, RNASE1, GPD2, CKB, POR, PCTP, SLC13A5, LRRC9, TKTL1, BEST3, TST, C9orf152, CD151, SLCO1C1, C1orf198, FARS2, SERPINF1, PYGO1, WFS1, ANXA5, TOM1L1,
ANGPTL4, CYBRD1, LRRC27, SLC22A4, MRO, GLDC, PTDSS2, COL10A1, PTN, ITM2C, RBM46, CALR3, SESN1, TSPAN7, COL5A3, ID3, NID2, KCNN3, GABBR1, TMCO1, CHCHD2, ASS1, FASN, ZIC5, MPV17L2,
ACACB, NCAN, PID1, PTCH1, TPRKB, NKX6-3, HPX, WWC1, KIRREL2, ALDH1L1, HSD17B4, CAMK2G, SCARA3, DCTN4, CACHD1, DHRS3, RGS20, CYP4V2, ELOVL2, ATP6V1C2, PSD2, SLC25A33, PAMR1, SLC25A34, DOLK,
SNED1, TRIM9, PLCD4, UBR5, THEM4, RPE65, CPT1A, SHISA5, ALDH7A1, ECI2, FMC1, ITGB8, CYP51A1, ALS2CL, NR2E1, BMPR1B, IL15RA, HSD11B1, IMPA2, ADORA2B, ALDH5A1, LAMA2, GPC5, AGPAT2, GNG12,
DBP, MSI2, SERPINE2, FJX1, KIAA2012, PAX6, GPAM, IP6K3, NEUROG1, WASHC2C, GPR173, FCGRT, TMEM44, SPAG9, NRXN1, SFRP5, OPHN1, TXLNB, ZMYND10, OAT, APPL2, ASRGL1, COQ10B, BBOX1, OGT,
ECE1, LXN, PHKG1, GGH, SLC15A2, NAAA, COPZ2, NPHP3, GRPR, DCLRE1A, SMAD9, PTS, SLC25A3, PDLIM5, KCNK1, LRP4, TXNDC5, CHI3L1, PIK3IP1, PALLD, CD38, NEBL, BTG2, SNX14, COLGALT2,
USP53, APOE, OPN1SW, CHST2, ADGRG1, DDT, IDI1, PNPLA7, ST6GALNAC5, EPCIP, SLC26A1, DPY19L4, ID4, PVRIG, UCP3, ENDOU, GNA13, LRP8, TMEM51, PTX3, MCUR1, IDH2, ELOVL5, FSBP, BHLHE40,
SLC1A4, PTPN12, ALDOC, EDA, ANKS1A, GGTA1, TTC23, FAM13C, TIMP3, VEGFA, GADD45G, G6PD, CLDN12, SLC27A1, MGLL, ARHGEF26, SIX5, ERBB2, FRMPD1, FADS1, SUCLG2, ALPK1, CPEB4, TPCN1, HEY1,
RORC, SLC12A4, ARHGEF19, VPS26C, SDC4, LHX2, SIRPA, MAP3K19, OSBPL9, PHYH, SLC25A18, MANEA, CCDC190, TTC34, LMCD1, NADK2, TLR3, GNAO1, GPM6A, UQCRC1, MVD, THRSP, HOPX, GPR37L1, CRLF3,
AGT, STEAP3, FGD4, COG3, PEX11A, GABRG1, RGMA, ARID5A, THUMPD2, LAPTM4A, SMPDL3A, BSG, DNAI2, FXYD1, FAM184B, GPC6, PHPT1, RTP4, CPQ, C22orf15, GRID2, CYB561D1, ZNF438, KPTN, HACD3,
COPB2, PPP1R3D, DUSP1, GDF10, PHKB, SMIM45, FKBP10, COQ9, ROPN1L, MYH15, SLC39A11, TERB1, SPMAP1, SEMA4A, ESRRB, DAPP1, PYGM, SLC38A3, H1-6, SLC41A1, SLC25A35, PPP1R3C, RREB1, ZBTB37, FOS,
MRPL41, SERHL2, NT5C, INSIG1, CDH2, ABHD11, GAREM1, SLC7A2, PNP, VIM, FGD6, ARHGAP5, TEKT1, GPR146, ATP2A2, RECQL4, MFGE8, CCDC17, PACRG, LGR6, MRAS, FADS2, C19orf67, TMEM47, PPP2R5A,
BCKDK, GABRB1, TSPAN3, LDHB, NUPR1, DZIP1L, PDK2, PDGFRL, CALU, SH3PXD2B, UGP2, STOML1, ADHFE1, CEBPD, CFAP47, EMC8, PARD3B, MSX1, SFXN5, PCDHGC5, CA5B, ABHD3, NCKAP5, FDFT1, LOXL1,
SLC30A1, TTPA, DNAI1, SMPD1, PIGQ, TNFAIP8, CSDC2, RAB9A, IFNAR1, TLE4, LRRC58, HSPB6, SMC5, CCNO, GJB6, WNT7A, TIMP4, AGBL2, ATOH8, SLC25A20, SLC16A9, PLXNB1, LRRC23, TRPS1, DMRTA2,
DAG1, SPIRE1, CCND3, LGI4, JAM2, VCL, TECTB, CCN1, RSRP1, ACOX1, CYC1, LY75, ABHD4, NFIB, EGFR, SLC4A4, MFAP3L, ENTPD2, APOC3, ABCD2, NOTCH3, AHCYL1, NDRG2, ACAA2, FAT4,
TOM1L2, TNFRSF19, RNF24, SLC6A1, TESMIN, FGFR3, DISP3, MSI1, HEPH, SORCS2, ADD3, NOTCH2, CNTFR, ASPH, PIGS, IL18, DLC1, PXDN, TMEM63B, FBLN1, CLU, MGST1, ACSL3, BTBD17, PAPSS2,
CBS, ITIH3, CRY2, ABCB9, RNF182, SQLE, FGFRL1, MMP11, CFAP157, FERMT2, FMO1, CCDC88C, ACSBG1, APBA3, FOXR2, VNN1, SEC14L2, BAALC, RETSAT, PPCS, POU3F2, SPATA3, BRWD3, IFRD1, HEPACAM,
SREBF2, HSPB8, PDPN, MASP2, STAG3, EPX, GULP1, SMPD2, LGR4, SCG3, PHKA1, CTSF, MLC1, AMOT, PARVA, GPLD1, PRRX2, LRRC71, ECI1, DDAH1, JUN, CDC42EP5, DKK3, CRIPTO, SLC20A1,
CASP9, SCPEP1, CCDC141, TSKU, TM7SF2, SLC67A1, SERPINH1, IRAK2, MYO10, DENND4C, MTNR1B, GLI3, TTYH1, AGRP, SOAT1, WDR93, TNIK, SPATA17, TMEM50B, CCDC28B, PANK1, PNISR, TP63, DBI, FAM20A,
LCAT, GGN, PDE8B, PYGB, HACD2, DTNA, OSMR, FAM174C, PAQR8, LSAMP, CARMIL1, HMGB2, ISLR, MSMO1, ATP6V0E1, XPR1, GGT1, DOCK11, CLYBL, TMEM52, ATP5MC3, RSPH1, C9orf40, DIPK1C, METTL18,
PGAM1, ISOC2, LGALS3BP, SOX1, EVA1A, MDK, OTC, HMGCS2, SLC35D1, NDUFA10, CYP7B1, ZHX3, RGCC, OLFML2A, HBEGF, TMEM94, GPATCH1, FMN2, MAPK4, ADAMTSL5, WNT7B, NDUFB11, PFKM, RASA2, STRIP1,
OAF, ENHO, ENDOG, ART3, ALDH6A1, DBX2, NCOA1, SLC39A12, ARRB1, GPX8, CYP1B1, TMEM129, ALMS1, IFTAP, PARP12, ABR, ACSL6, KIRREL3, HADHB, ADRA2A, ASTN1, ACOT11, HLF, HPDL, AGL,
TMEM59, EDNRB, MASP1, BMPR1A, SARAF, MYOM3, NTM, AMFR, TRIB2, SEMA4B, SLC3A2, DCXR, CS, CTNND2, HEMK1, HSD17B12, KIDINS220, SESN3, P2RX6, CYREN, ELMO2, AK4, BMP7, LUZP2, MSANTD3,
DAAM2, PBX1, PKN3, ZNF423, CAPN2, PCDH10, SOX2, BLTP2, PDP2, RBPMS2, GSTK1, TNC, ALKBH7, PIGV, EMC3, EMP2, ZFYVE21, EFNA4, NIM1K, PRRX1, CADM1, MEGF10, TRIL, CEP63, CTH,
TMC7, GRK3, SPSB4, SYDE1, CCNB1IP1, TRAF7, FZD1, ZBTB20, FAM181B, EYA1, INPPL1, TTC38, AGPAT3, FAM171B, CDC42EP4, PLCB3, CECR2, NKAIN4, CHST10, KCTD15, DCLK2, PRSS36, ITGA7, CXCL14, PRDX2,
GAA, USP4, FAM181A, CATIP, SLC2A1, PGK1, MORN5, RARRES2, GPR19, COL4A5, RIDA, PLD2, CHST1, ID1, LPAR4, HYAL1, EOGT, FREM1, APLN, NTRK2, PIERCE1, PAQR7, SMIM3, CC2D2A, NEK3,
GJA1, PLXNC1, CTDSP2, SLC7A11, PLCD1, HSPA2, UNG, NGEF, MTARC2, CIDEB, CERS1, ATP5F1A, SLC30A10, GLIS3, PTTG1IP, NTSR2, IGFBP2, CPSF1, MERTK, PPP1R42, ARPIN, RARRES1, CASKIN1, PRKD1, NEK8,
KCNG4, TIFA, NOTCH1, ACSS1, RORB, TUBB2A, MAOB, ENTPD6, SHISA9, AGER, OPLAH, KCTD14, SLC6A11, TP53BP2, STON2, CDH10, PLPP3, NFIA, LIX1, HSDL2, HMGCR, SYNE1, THAP12, MYOC, GRINA,
ATP13A4, EPHX2, ATL2, MTSS2, FBXO2, PLCG1, MYO6, TECR, NT5C2, ZEB1, EVI5, GMNN, EPB41L5, IGDCC4, MICALL2, TSPAN12, GTSE1, PGM1, RORA, ALPL, PSAP, SLC41A3, CLUH, ACLY, PLA2G7,
PBXIP1, SLITRK2, KCNJ14, REST, SASH1, ALDH9A1, DOK7, CR1L, PTPRZ1, CHCHD10, KY, STT3B, PTPN13, GLI1, EIF4G1, NPHS1, ACSF2, CRTC3, TLCD1, PREX2, PCDHGC3, HMGCS1, MMUT, MMP14, INHBB,
RANBP3L, PON2, CNNM3, MICAL1, FARP1, TEAD1, SULT1A1, TSHR, CTSO, PROCA1, SLC61A1, MXD3, RND3, STK17B, CPNE2, PDK4, GDPD2, IL17RD, NUDT9, COL1A2, MACF1, NRCAM, TTLL8, ALOX15B, HTRA1,
C10orf62, GRAMD4, SMPDL3B, PTAR1, FH, KCNN2, BCAN, ADCYAP1R1, NDUFV3, CHSY1, CPE, NWD1, LENG8, UBAC2, UPP1, ACADM, DLG5, GRIN2C, GLUD1, STKLD1, PPIC, MFN1, IVD, AXL, LRPAP1,
LONRF3, PRSS50, SOX9, AMPD2, AQP4

Study: GSE210580
Link: https://rummageo.com/term-search?q=GSE210580
